Pten Redistributing Polymerase Occupancy GSE124658 2
Homo sapiens, Enrichr library RNAseq Automatic GEO Signatures Human

Study: GSE124658
Set type: genes differentially expressed between conditions of a GEO RNA-seq study

Up-regulated or higher (250):
ABAT, ABCA2, ACSS3, ADAMTS19, ADIPOR1, AGPAT3, AIF1L, AMZ2, AP1M2, APPBP2, APRT, ARHGEF5, ARPP19, ASS1, ATP5F1E, ATXN7, BCAS2, BCAS3, BCL2, BPTF, BRI3BP, BRIP1, C5orf63, CA12, CASKIN2,
CCDC47, CCND1, CD24, CD55, CDH1, CDK18, CEP15, CERCAM, CKMT1B, CLDN4, CLDN7, CLTC, CNNM4, CPNE3, CRABP2, CSDE1, CTPS2, CXXC5, CYB561, DCLRE1B, DCPH1, DDR1, DHRS2, DSP, DUXAP9,
DYNLL2, ECHS1, EEF1A2, EEIG1, EEIG2, EMP2, EPB41L5, EPCAM, ERP29, ETFA, F11R, FA2H, FTSJ3, GALNT6, GATA3, GFRA1, GGCT, GINS2, GLUL, GNA13, GPD1L, GRB2, GREB1, GSE1, H2AJ,
H3-3B, HEATR6, HID1, HIPK1, ICA1, IDH2, INTS2, IRX3, ISOC1, ITPR3, JUP, KCNS3, KCTD3, KIF21A, KRT19, KRT8, KYNU, LDAH, LDOC1, LEO1, LHX1, LITAF, LLGL2, LRATD2, LRIG1,
LRRC37A16P, LSR, MAL2, MANEAL, MAP7, MBTPS1, MCCC2, MED13, METRN, METTL26, MRPL10, MRPS23, MSI2, MTARC1, MTHFD2, MTMR4, MYB, MYH14, MYL12B, MYO5C, NCOA3, NEBL, NECTIN1, NELFCD, NHERF1,
NHERF2, NHS, NHSL3, NME1, NME2, NPNT, NUP210, OAT, ONECUT1, OS9, OVOL1, P2RY2, PACSIN1, PARD6B, PATJ, PCK2, PEBP1, PFKL, PGAP6, PHGDH, PIGS, PIK3R2, PKP3, PLCH1, PLEKHA6,
PLEKHF2, PNPO, POTEKP, PPDPF, PPL, PPM1D, PPM1H, PPP1R26, PPP3CA, PRDX2, PREX1, PRKAR1A, PRMT6, PRXL2A, PSD4, PSMC5, PSMD12, PSMD6, PTPMT1, RAB15, RAB3D, RAP2C, RBBP7, RBM47, RCN2,
RET, RHOB, RHOBTB3, ROR2, RP11-382A20.3, RPL9P8, RPLP0, RPS17, RPS27A, RPS6KB1, SACK1B, SACK1H, SEC23B, SERTAD4, SF3B3, SH3BGRL, SHROOM2, SLC24A3, SLC25A39, SLC25A6, SLC38A1, SLC44A1, SMARCD2, SMARCE1, SMG8,
SNX10, SPINT1, SPINT2, SPOPL, SPPL2A, SPR, STARD10, STK26, SULF2, SUPT4H1, SYAP1, SYNGR2, SYTL2, TBC1D30, TBC1D9, TBL1X, TC2N, TDRD5, TEX2, TFAP2C, TGFA, THOC7, THSD4, TKFC, TLE3,
TLK2, TM7SF2, TMEM94, TMT1A, TOM1L1, TPD52, TPD52L1, TPT1, TRAPPC2L, TRIM33, TRIM37, TTC39A, TUBD1, UBL3, USP32, USP8, VAMP8, VAV3, VMP1, VWDE, WBP1, XBP1, ZG16B, ZNF43, ZNF525

Down-regulated or lower (250):
ACSL4, ACTA2, ACTN4, ADAM12, ADAM9, ADGRL2, AFAP1, AGPAT5, AHR, ALPK2, AMMECR1, ANK1, ANPEP, ANXA1, ANXA5, APOL6, ARHGEF10, ARHGEF2, ASXL1, BCAR3, BDNF, BICC1, BMAL2, BMP2K, BNC2,
C1GALT1, CALD1, CAPG, CAPN2, CAV1, CAV2, CAVIN1, CAVIN3, CCDC80, CCDC88A, CDC42EP1, CDH11, CDK6, CDKN2A, CDKN2C, CEP170, CHST3, CLMP, CNN2, COL15A1, COL1A1, COL1A2, COL3A1, COL4A2, COL5A1,
COL5A2, COL6A1, COPS8, COTL1, CSF1, CSPG4, CTNNAL1, CTSB, CTSL, CXCL1, CXCL5, DAPK1, DOCK5, DPYSL2, DSEL, DTX3L, EGFR, EHD2, ELL2, ENO1, EPAS1, EPHA2, ERBIN, ERRFI1, ETS1,
ETS2, EXT1, FADS2, FBN1, FBXO32, FGF2, FGFR1, FGFRL1, FN1, FOSL1, FOXE1, FSCN1, FSTL1, FTL, FXYD5, GAS1, GBP1, GJA1, GLIPR1, GNG12, GOLM1, GPC6, GPX4, GSTP1, H1-1,
H4C13, HACD1, HELZ2, HERC5, HERC6, HMOX1, HYCC1, ID1, ID3, IFIT3, IFIT5, IFITM1, IFITM3, IGFBP3, IPO5, ISG15, ITGA3, ITGA6, ITGB1, JAK1, JUN, KCNQ5, KDELR1, KIRREL1, LAMB1,
LAMC1, LGALS1, LHFPL2, LMNA, LMO4, LOXL2, LTBP2, MALT1, MAP4K4, MAP7D3, MARCKS, MET, MICAL2, MICAL3, MICALL1, MMP2, MSC, MSN, MTCL1, MVP, MX1, MYBL1, MYH9, MYO9B, NAMPT,
NAV1, NAV2, NETO2, NFIX, NKX6-1, NNMT, NR3C1, NRP1, NT5E, NXN, OAS2, OASL, OLFML2B, OPTN, OSMR, OXTR, P3H2, PALM2AKAP2, PDE1C, PDLIM5, PEG10, PHC2, PHLDA1, PHLDB2, PITX1,
PLEC, PLIN2, PLS3, POLR1E, PPP1R18, PRKCA, PRSS23, QKI, RAB27B, RAI14, RBFOX2, RDX, RIGI, RPL9, RRBP1, RSAD2, RSPO2, S100A6, SACS, SAMD9, SAMHD1, SCG2, SERPINE1, SERPINE2, SH3BGRL3,
SH3BP4, SH3PXD2B, SHB, SHC1, SHISAL1, SIGMAR1, SIX1, SLC16A1, SLC25A37, SLC39A14, SLC43A3, SORBS3, SPARC, SPART, SPON2, SQSTM1, STAT1, STAT3, STK17A, STMN1, STXBP5, SVIL, SYDE1, TBC1D2, TENT5A,
TGFBI, TGFBR2, TGM2, THBS2, THY1, TIMP2, TIPARP, TLE4, TLN1, TM4SF1, TMBIM1, TNS3, TPM2, TUBA1A, TUBB3, TWIST1, UAP1, UCHL1, VAT1, VCL, VIM, ZEB1, ZNF22, ZNF532, ZYX
